# CRCGN015_HEPG2_48H:K05

Organism: Homo sapiens
Source: Harmonizome dataset Carcinogenome Chemical Perturbation Carcinogenicity Signatures
Set type: small molecule perturbation
Association: gene-small molecule perturbation associations by differential expression of gene following small molecule perturbation
Measurement: gene expression by L1000 assay

dimethoxane 32.93 um perturbation at 48 h in HEPG2 (Carcinogenome)

Increased expression (2):
TIMP2, CEBPD

Decreased expression (9):
- ALDH1A1 (aldehyde dehydrogenase 1 family member A1)
- S100P (S100 calcium binding protein P)
- NCK1 (NCK adaptor protein 1)
- PECR (peroxisomal trans-2-enoyl-CoA reductase)
- STAT1 (signal transducer and activator of transcription 1)
- ISOC1 (isochorismatase domain containing 1)
- FBXL12 (F-box and leucine rich repeat protein 12)
- PSMD10 (proteasome 26S subunit, non-ATPase 10)
- PLA2G2D (phospholipase A2 group IID)
